# Westcort

Organism: Homo sapiens
Source: Enrichr library LINCS L1000 Chem Pert Consensus Sigs
Set type: genes differentially expressed after treatment with a drug or compound
Resource: https://maayanlab.cloud/sigcom-lincs/#/Download

Up-regulated or higher (247):
ABCA8, ABCB1, ABCC3, ABCG2, ACKR3, ACP6, ADH1B, ADH5, ADNP, AHNAK2, AKR1B10, AKR1C1, AKR1C2, AKR1C3, ALG8, AMMECR1, AQP3, ARHGAP32, ARHGEF40, ASPA, ATP8B1, BASP1, BCHE, BLNK, BST2,
BTG1, C1QTNF3, C7, CAMK2N1, CARMIL1, CASP1, CASP2, CD36, CD69, CD99, CEACAM5, CEACAM6, CES1, CHAC1, CHL1, CHN2, CIAPIN1, CLEC3B, CLGN, CLIC5, COG2, COG7, COL4A5, COL4A6, CPE,
CPS1, CREB1, CROT, CSTA, CTBP1, CTDSPL, CTNNA2, CYP2A6, DAAM1, DCAF7, DCK, DDX3Y, DDX60, DEGS1, DHRS2, DHRS9, DMXL2, DNAJC15, DPT, DSP, ECM1, EIF1AY, F3, FABP1, FBLN1,
FGG, FGGY, G6PD, GCLC, GPNMB, GPR20, GSTA4, GTF2H3, GUCY1B1, HAUS2, HBB, HEPH, HERC6, HMGN5, HOMER3, HOPX, HTR2B, IFI27, IFI44L, IFI6, IFIT1, IGF1, IKZF1, ITGA8, JUP,
KANK2, KDM5D, KHDRBS3, KLF6, KMT5B, LAMA5, LEF1, LPCAT1, LYPD1, MAF, MAOA, MAP4K4, MAPKAPK5, MARCKS, MCOLN1, MECOM, MEIS1, MFAP4, MGLL, MMD, MMP19, MORC4, MREG, MS4A1, MS4A4A,
MSLN, MUC2, MUC4, MX1, MX2, MYRIP, NAT1, NBPF10, NDUFAB1, NOTCH2NLA, NPIPB3, NPTN, NR2F1, NR2F2, NRCAM, NUCKS1, NUTF2, OAS1, OAS3, OLR1, OPN3, PCK1, PDCD6, PDE3B, PDLIM1,
PDZD2, PHLDA3, PI3, PID1, PIGG, PIK3C2B, PIP5K1B, PLAC8, PLAT, PLCB3, PNMA1, PRKAR1A, PRKAR2B, PRKCQ, PRR11, PRR5L, PSMD10, PTGER4, PTPRD, RAD23B, RAMP1, RARRES2, RESF1, RNASE1, RNASE6,
RNF43, RPS4Y1, RREB1, RSAD2, S100A11, S100A8, S100A9, S100P, SCAND1, SELENBP1, SELENOP, SEMA4C, SERINC5, SERPINF1, SFN, SFTPC, SGMS1, SKAP2, SLA, SLC16A2, SLC6A1, SLC75A1, SLC7A11, SLCO2B1, SLIT2,
SLPI, SNX11, SORL1, SPINK1, SPINK2, SPON1, SPON2, SPRED2, SPRR1B, SPRY1, SQOR, SRD5A1, STAB1, STXBP6, SUZ12, SYBU, TACC1, TCF21, TDO2, TEFM, TENT5A, TIMP3, TLE1, TMEM100, TMEM126B,
TNFAIP8, TOX3, TRIM14, TSC22D2, TSC22D3, TSPAN8, TTC9, TUBB2A, UBE3C, UGT2B17, USP18, VSNL1, WT1, XAF1, YWHAB, ZBTB20, ZKSCAN1, ZNF160, ZNF611, ZNF652, ZNF721, ZW10

Down-regulated or lower (243):
FXR1, HOXC10, MMP7, MYOT, FBP1, MIA, CAPN6, MT1H, MYOZ2, CYP27B1, TNNI2, CA3, EFHD1, CTSZ, CHI3L1, SCGB2A2, GNAL, CX3CL1, AK1, CHST2, SLC22A17, SOX9, CALCRL, FZD6, KLHL21,
CD59, HK2, ZBTB18, PLEKHF1, GSTM3, CHI3L2, PTP4A2, ERBB4, SFRP1, YES1, DYSF, HMOX1, SLC17A3, ABL1, SEC14L1, GABRP, CA2, COCH, CCL2, COL9A3, GYG1, GJA1, CDC20, CA12, TTN,
MMP3, CSRP3, STEAP3, PLPP3, SERPINA1, PDP1, TCN1, PKIA, PLAAT1, MLF1, MCCC1, TM4SF1, ALDH2, STC2, P3H2, FABP7, LDOC1, MT2A, GCH1, FOLR1, ARPP21, PAPSS1, AZGP1, MB, MMP9,
COL9A2, ELF5, TRPS1, APOBEC3B, KL, CNN3, ACTA1, STC1, WIPI1, CYBRD1, EN1, SLC2A3, FTO, CCL8, ATP2A1, GBP2, ITPRID2, IGSF1, MICB, PADI2, CYBA, HAPLN1, TSPYL5, PDE4A, DEPTOR,
ATP2A2, HSPA6, SYNM, PNKP, MMP12, TIMM9, LRP2, WWTR1, LTF, ADAMTS3, IL27RA, LARP6, CD40, MAOB, RGS4, KCNJ2, PAM, MYL6B, TNNT3, ARHGAP29, HEY1, CRYAB, SERPINA3, KDELR3, KRT23,
RAB29, PPP1R3C, TNNC2, NEBL, HMGB2, DCX, ARF3, PTX3, MYL2, ADAMTS5, KRT7, IL32, PENK, SOX11, IFI30, MYH2, IL6ST, RYR1, UCHL3, SCGB1D2, STOM, RELB, NTRK2, FXYD5, KLHL41,
MEF2C, PPP2R3A, PLAAT4, TFRC, WFDC2, POSTN, RCAN1, MAGEA4, RFTN1, FOXC1, MT1F, TMEM158, IDH2, TSPAN4, SPINT2, MYBPC1, TES, LY75, MT1M, PIP, MT1G, PLAUR, MYL1, TACSTD2, APOL3,
ID1, SLCO4A1, GATM, CSGALNACT1, AQP1, ESM1, PRPF4, MYOZ1, AGTPBP1, IER3, KCNJ15, SLN, ADCY2, ACTN2, KCNJ16, SOX10, ARPP19, TPM2, NUCB1, MT1X, HAS2, ID4, USP13, TBC1D4, IER2,
PLPP2, PSMD2, SAV1, ALB, MT1E, TMPRSS3, TFPI2, PROM1, RNF128, PTDSS1, PLAAT3, CRABP1, SLC7A7, TNNC1, PPP1R1A, YBX3, SLC25A36, CEACAM1, MT1HL1, SORBS2, PLSCR3, DCLK1, PPP1R16B, MYH1, CCDC28A,
PDE4B, TGM2, KRT14, NFATC1, VTCN1, ANGPT2, IGFBP4, CCN2, SERPINB9, TNNI1, HSPH1, CXCL9, TPM3, CKM, MYBPC2, SVIL, PGF, DNAJB6
